Organism: Homo sapiens
Source: Enrichr library LINCS L1000 Chem Pert
Set type: genes differentially expressed after treatment with a drug or compound
Resource: https://clue.io/

Up-regulated or higher (117):
- ABHD2 (abhydrolase domain containing 2, acylglycerol lipase)
- ACOX1 (acyl-CoA oxidase 1)
- ADAMTS8 (ADAM metallopeptidase with thrombospondin type 1 motif 8)
- ADCYAP1 (adenylate cyclase activating polypeptide 1)
- ADIPOR1 (adiponectin receptor 1)
- ADO (2-aminoethanethiol dioxygenase)
- AIRIM (AFG2 interacting ribosome maturation factor)
- ALG8 (ALG8 alpha-1,3-glucosyltransferase)
- AMDHD2 (amidohydrolase domain containing 2)
- ANAPC5 (anaphase promoting complex subunit 5)
- ANKRD17 (ankyrin repeat domain 17)
- ANP32A (acidic nuclear phosphoprotein 32 family member A)
- ANXA11 (annexin A11)
- AP2B1 (adaptor related protein complex 2 subunit beta 1)
- AP2S1 (adaptor related protein complex 2 subunit sigma 1)
- APOE (apolipoprotein E)
- APOOL (apolipoprotein O like)
- ARHGEF3 (Rho guanine nucleotide exchange factor 3)
- ARID5B (AT-rich interaction domain 5B)
- ARIH1 (ariadne RBR E3 ubiquitin protein ligase 1)
- ASB6 (ankyrin repeat and SOCS box containing 6)
- ASF1B (anti-silencing function 1B histone chaperone)
- ASMTL (acetylserotonin O-methyltransferase like)
- ATP11B (ATPase phospholipid transporting 11B (putative))
- ATXN2L (ataxin 2 like)
- AVIL (advillin)
- B4GALNT1 (beta-1,4-N-acetyl-galactosaminyltransferase 1)
- BATF (basic leucine zipper ATF-like transcription factor)
- BET1 (Bet1 golgi vesicular membrane trafficking protein)
- BPESC1 (blepharophimosis, epicanthus inversus and ptosis candidate 1)
- BRAP (BRCA1 associated protein)
- BRF2 (BRF2 general transcription factor IIIB subunit)
- BSPRY (B-box and SPRY domain containing)
- C1orf56 (chromosome 1 open reading frame 56)
- C2orf42 (chromosome 2 open reading frame 42)
- C5 (complement C5)
- CACNB2 (calcium voltage-gated channel auxiliary subunit beta 2)
- CARMIL1 (capping protein regulator and myosin 1 linker 1)
- CASP6 (caspase 6)
- CCL25 (C-C motif chemokine ligand 25)
- CCND1 (cyclin D1)
- CCNI (cyclin I)
- CD80 (CD80 molecule)
- CDK13 (cyclin dependent kinase 13)
- CEP57 (centrosomal protein 57)
- CHMP1B (charged multivesicular body protein 1B)
- CIB2 (calcium and integrin binding family member 2)
- CNPY2 (canopy FGF signaling regulator 2)
- CXCL10 (C-X-C motif chemokine ligand 10)
- CYLD (CYLD lysine 63 deubiquitinase)
- DEFB1 (defensin beta 1)
- DICER1 (dicer 1, ribonuclease III)
- DNASE1L2 (deoxyribonuclease 1 like 2)
- DPM2 (dolichyl-phosphate mannosyltransferase subunit 2, regulatory)
- DPT (dermatopontin)
- DUSP7 (dual specificity phosphatase 7)
- DYRK2 (dual specificity tyrosine phosphorylation regulated kinase 2)
- EIF1B (eukaryotic translation initiation factor 1B)
- EMC7 (ER membrane protein complex subunit 7)
- EPN2 (epsin 2)
- EPRS1 (glutamyl-prolyl-tRNA synthetase 1)
- ESR1 (estrogen receptor 1)
- FGFR2 (fibroblast growth factor receptor 2)
- FMO3 (flavin containing dimethylaniline monoxygenase 3)
- FOXO3 (forkhead box O3)
- GADD45A (growth arrest and DNA damage inducible alpha)
- GALNT3 (polypeptide N-acetylgalactosaminyltransferase 3)
- GAPVD1 (GTPase activating protein and VPS9 domains 1)
- GDI2 (GDP dissociation inhibitor 2)
- GGT1 (gamma-glutamyltransferase 1)
- GOLGA3 (golgin A3)
- GP9 (glycoprotein IX platelet)
- GTPBP8 (GTP binding protein 8)
- HBEGF (heparin binding EGF like growth factor)
- HEMK1 (HemK methyltransferase 1, mitochondrial release factors N(5)-glutamine)
- HLF (HLF transcription factor, PAR bZIP family member)
- HNF4G (hepatocyte nuclear factor 4 gamma)
- HNRNPM (heterogeneous nuclear ribonucleoprotein M)
- HPRT1 (hypoxanthine phosphoribosyltransferase 1)
- HSPH1 (heat shock protein family H (Hsp110) member 1)
- IGHM (immunoglobulin heavy constant mu)
- JAG1 (jagged canonical Notch ligand 1)
- JPT2 (Jupiter microtubule associated homolog 2)
- KCND3 (potassium voltage-gated channel subfamily D member 3)
- KCNJ12 (potassium inwardly rectifying channel subfamily J member 12)
- KIAA0753 (KIAA0753)
- KLHL21 (kelch like family member 21)
- KPNB1 (karyopherin subunit beta 1)
- LOXL1 (lysyl oxidase like 1)
- MELK (maternal embryonic leucine zipper kinase)
- NFX1 (nuclear transcription factor, X-box binding 1)
- NOS3 (nitric oxide synthase 3)
- NPC1 (NPC intracellular cholesterol transporter 1)
- PAX4 (paired box 4)
- PGAM1 (phosphoglycerate mutase 1)
- PHGDH (phosphoglycerate dehydrogenase)
- PLCE1 (phospholipase C epsilon 1)
- PMM2 (phosphomannomutase 2)
- PSIP1 (PC4 and SRSF1 interacting protein 1)
- PTK2B (protein tyrosine kinase 2 beta)
- PTPRF (protein tyrosine phosphatase receptor type F)
- RFX1 (regulatory factor X1)
- RPA2 (replication protein A2)
- RPS6KB1 (ribosomal protein S6 kinase B1)
- SH3BP5 (SH3 domain binding protein 5)
- SOX11 (SRY-box transcription factor 11)
- STAMBP (STAM binding protein)
- STK10 (serine/threonine kinase 10)
- SYK (spleen associated tyrosine kinase)
- THAP11 (THAP domain containing 11)
- TMEM50A (transmembrane protein 50A)
- TRAPPC3 (trafficking protein particle complex subunit 3)
- UBE2C (ubiquitin conjugating enzyme E2 C)
- UBE3B (ubiquitin protein ligase E3B)
- USP14 (ubiquitin specific peptidase 14)
- ZNF586 (zinc finger protein 586)
- ZNF814 (zinc finger protein 814)

Down-regulated or lower (120):
PLPBP, ACAD8, ZSCAN12, P2RY14, MRPS16, XK, CCP110, AAK1, ARFGEF1, IQGAP1, EGFR, HTR5A, ATG3, ESRRA, PIN1, CCZ1, CCT8L2, IL22RA1, CNOT8, FLAD1, CYLD, SHC1, BBS4, IDH3A, COPS7B,
CD7, DNTTIP2, DBP, EIF4B, P2RY2, PLEKHH3, CCDC25, HTR2C, FERMT2, CRB1, NUP133, CLIC4, GABRR2, CCDC91, TMEM94, NPHS1, PCCB, WDR83OS, BMP2K, ATF4, CHRNG, STAT3, DOCK6, RETREG2, NPHS2,
ALOX5AP, NRSN2, DCAF8, CALHM2, CD24, CACNB1, TESK1, BCLAF1, ASF1A, APOA1, RRP12, COPS8, CRYZ, CHRNA4, NRTN, ILRUN, CDH6, ADO, FRMPD4, RBCK1, NALF2, HTT, KRIT1, IFI44L, SGCB,
HTR3A, BAD, C1RL, GNL3L, ATMIN, DDX27, ATP6V0A1, CAMK2A, ALDH7A1, NOSIP, AK2, ZNF79, CTNNA1, H2BC5, CNOT3, GDPD5, CCHCR1, KIFBP, ARFGAP1, SASH3, JUN, PGRMC1, ZNHIT2, COPZ1, GAPDH,
ABI2, TM4SF1, APMAP, TEAD3, ALCAM, ZNF783, HMGCR, AP3S2, CLXN, LCOR, CDC14B, BACE2, EXT2, AGO1, ZNHIT6, POP4, PIGB, DRD1, HFE, HLA-DRA

Set: CPC013 SKB 24H-BRD-K19166598-10.0
